# CPC014 ASC 24H-s1017-10.0

Organism: Homo sapiens
Source: Enrichr library LINCS L1000 Chem Pert
Set type: genes differentially expressed after treatment with a drug or compound
Resource: https://clue.io/

Up-regulated or higher (41):
- ABHD4 (abhydrolase domain containing 4, N-acyl phospholipase B)
- ATXN10 (ataxin 10)
- BICD2 (BICD cargo adaptor 2)
- CAD (carbamoyl-phosphate synthetase 2, aspartate transcarbamylase, and dihydroorotase)
- CCKAR (cholecystokinin A receptor)
- CDK4 (cyclin dependent kinase 4)
- CGGBP1 (CGG triplet repeat binding protein 1)
- CHRDL1 (chordin like 1)
- CLPX (caseinolytic mitochondrial matrix peptidase chaperone subunit X)
- CRBN (cereblon)
- CREB1 (cAMP responsive element binding protein 1)
- DCT (dopachrome tautomerase)
- DEXI (Dexi homolog)
- DSG2 (desmoglein 2)
- DTL (denticleless E3 ubiquitin protein ligase adapter)
- EPB41L1 (erythrocyte membrane protein band 4.1 like 1)
- ERAP1 (endoplasmic reticulum aminopeptidase 1)
- EYA1 (EYA transcriptional coactivator and phosphatase 1)
- GSDME (gasdermin E)
- GTF2H2B (general transcription factor IIH subunit 2B (pseudogene))
- HSPH1 (heat shock protein family H (Hsp110) member 1)
- HUS1 (HUS1 checkpoint clamp component)
- ITGB5 (integrin subunit beta 5)
- KCNC3 (potassium voltage-gated channel subfamily C member 3)
- LPAR2 (lysophosphatidic acid receptor 2)
- MELK (maternal embryonic leucine zipper kinase)
- NAXD (NAD(P)HX dehydratase)
- NR0B1 (nuclear receptor subfamily 0 group B member 1)
- NR0B2 (nuclear receptor subfamily 0 group B member 2)
- NTRK2 (neurotrophic receptor tyrosine kinase 2)
- OAZ2 (ornithine decarboxylase antizyme 2)
- PKLR (pyruvate kinase L/R)
- PMM2 (phosphomannomutase 2)
- POLR1C (RNA polymerase I and III subunit C)
- PTK2B (protein tyrosine kinase 2 beta)
- SMC1A (structural maintenance of chromosomes 1A)
- ST6GALNAC2 (ST6 N-acetylgalactosaminide alpha-2,6-sialyltransferase 2)
- STK10 (serine/threonine kinase 10)
- VEGFD (vascular endothelial growth factor D)
- WNT7A (Wnt family member 7A)
- WSB2 (WD repeat and SOCS box containing 2)

Down-regulated or lower (68):
- ACTB (actin beta)
- ADRB3 (adrenoceptor beta 3)
- AHCYL2 (adenosylhomocysteinase like 2)
- AMD1 (adenosylmethionine decarboxylase 1)
- AMH (anti-Mullerian hormone)
- ARHGAP25 (Rho GTPase activating protein 25)
- ASAP3 (ArfGAP with SH3 domain, ankyrin repeat and PH domain 3)
- ASGR2 (asialoglycoprotein receptor 2)
- ATP6V0C (ATPase H+ transporting V0 subunit c)
- ATP6V0E1 (ATPase H+ transporting V0 subunit e1)
- ATP9A (ATPase phospholipid transporting 9A)
- ATXN2 (ataxin 2)
- BAD (BCL2 associated agonist of cell death)
- BBS10 (Bardet-Biedl syndrome 10)
- BEND5 (BEN domain containing 5)
- BHLHE40 (basic helix-loop-helix family member e40)
- CASP7 (caspase 7)
- CCL18 (C-C motif chemokine ligand 18)
- CD24 (CD24 molecule)
- CDC16 (cell division cycle 16)
- CDK19 (cyclin dependent kinase 19)
- CDKN2D (cyclin dependent kinase inhibitor 2D)
- CES3 (carboxylesterase 3)
- CTTN (cortactin)
- DCAF8 (DDB1 and CUL4 associated factor 8)
- DLEC1 (DLEC1 cilia and flagella associated protein)
- DLGAP1 (DLG associated protein 1)
- DUSP3 (dual specificity phosphatase 3)
- DUSP4 (dual specificity phosphatase 4)
- EIF5B (eukaryotic translation initiation factor 5B)
- ESRRA (estrogen related receptor alpha)
- GFAP (glial fibrillary acidic protein)
- GJB5 (gap junction protein beta 5)
- GLRX5 (glutaredoxin 5)
- H2BC5 (H2B clustered histone 5)
- HPCAL4 (hippocalcin like 4)
- INO80B (INO80 complex subunit B)
- LAGE3 (L antigen family member 3)
- LAMA3 (laminin subunit alpha 3)
- LINC01565 (long independently transcribed non-coding RNA 1565)
- LRRC41 (leucine rich repeat containing 41)
- LSR (lipolysis stimulated lipoprotein receptor)
- MAPKBP1 (mitogen-activated protein kinase binding protein 1)
- MFSD1 (major facilitator superfamily domain containing 1)
- MYL9 (myosin light chain 9)
- NALF2 (NALCN channel auxiliary factor 2)
- NEU2 (neuraminidase 2)
- NRIP1 (nuclear receptor interacting protein 1)
- NRSN2 (neurensin 2)
- NRTN (neurturin)
- OPLAH (5-oxoprolinase, ATP-hydrolysing)
- OXCT1 (3-oxoacid CoA-transferase 1)
- PAK4 (p21 (RAC1) activated kinase 4)
- PDZK1 (PDZ domain containing 1)
- PPP1R7 (protein phosphatase 1 regulatory subunit 7)
- PREPL (prolyl endopeptidase like)
- PSTPIP1 (proline-serine-threonine phosphatase interacting protein 1)
- RETREG2 (reticulophagy regulator family member 2)
- SLC5A6 (solute carrier family 5 member 6)
- SQSTM1 (sequestosome 1)
- TIMM17B (translocase of inner mitochondrial membrane 17B)
- URI1 (URI1 prefoldin like chaperone)
- ZC2HC1C (zinc finger C2HC-type containing 1C)
- ZNF79 (zinc finger protein 79)
- ZNHIT2 (zinc finger HIT-type containing 2)
- ZNHIT3 (zinc finger HIT-type containing 3)
- ZNHIT6 (zinc finger HIT-type containing 6)
- ZSCAN12 (zinc finger and SCAN domain containing 12)
